Organism: Homo sapiens
Source: Harmonizome dataset NIBR DRUG-seq U2OS MoA Box Gene Expression Profiles
Set type: drug perturbation
Association: gene-drug perturbation associations by differential expression of gene following drug perturbation
Measurement: gene expression by RNA-seq

Increased expression (4):
- FBXW5 (F-box and WD repeat domain containing 5)
- IFI27L2 (interferon alpha inducible protein 27 like 2)
- GNA12 (G protein subunit alpha 12)
- PCBD1 (pterin-4 alpha-carbinolamine dehydratase 1)

Gene list: CB-13-WC72_1uM
Dose=1uM (Novartis)
